Organism: Homo sapiens
Source: KEA3, L1000FWD kinase drug targets library
Content: genes that change under drugs that target the kinase (L1000)

Genes (436):
SST ID3 FNBP4 MYO1B SPEN GYG1 ATP5MF PNOC PAN2 CLK4 H2BC8 ABCG1 THBS2 SH3YL1 NPIPB3 RXRA PCNA SALL2 UBR5 OAS2 PLBD1 TM9SF3 SYNE2 ELF1 RPL10
STOM GALNT11 NDUFAB1 TRAPPC3 WSB1 BRD2 CDC42EP3 GCHFR B3GNT2 KDM5D KLF9 SPINK1 IFI44 TEX10 ECI2 ADAMTS5 ADM BRD3OS IFI6 PXMP2 DUSP5 NUP58 NBPF10 PCCA FYB1
COX7B SRSF6 INTS7 SYBU NPIPA1 DPM3 BASP1 LDHB GSTM3 HEBP1 TRA2A CEP170 CD55 PRC1 KRT23 RBM39 NR4A2 RBP1 CALML3 CPSF1 RIN2 DDX42 CADM1 AHCYL1 JMJD6
SRSF11 SFRP4 IFIH1 LUM DLD PPIF ISG20 PAXBP1 ZFP36 TLR4 TYW2 FOLR1 KIAA0232 UBAP2 SFN NR2F2 CD59 BTAF1 LUC7L3 PTPRN2 GSPT2 NDUFA13 SETD5 NEFH EPRS1
PDZD2 COL4A5 PDLIM5 ID1 SRSF7 GAB2 PCCB SYNGR1 ATP5ME NFKBIA SRSF2 WT1 EDEM1 LOX TRIB2 UBE3C GPD1L TIPARP NXF1 FGF13 MOCS2 PTGDS GADD45B BAZ1A KLF6
EIF1 RGS5 AKR1C1 RPS4Y1 ARL8B CLIC5 HNRNPD SLC7A1 RAB33A PLIN2 TGFBI LXN IFI27 CCL20 BMP7 TNS3 MAFF HERC6 VDAC1 DDX21 TRIM2 SMC1A MYCBP SEPHS2 XIST
S100A9 ZNHIT1 MYC PI3 IRF9 PEG3 DCN PNMA8A PGAM1 STAT1 XAF1 MLEC RYBP UTP14A AKR7A2 ZC3H11A TAX1BP3 CARS1 ZCCHC8 SCG2 PRNP DIRAS3 CETN2 PSPC1 SERPINB2
SPAG9 EID1 ANKRD28 TCF7L2 UPP1 GOLGA8A IFRD1 ERLIN2 HIVEP2 NPTX2 ATP5IF1 LAMP3 COL10A1 KRT5 BAG3 ITPR3 JUNB NEBL WASHC4 HNRNPDL EGR1 CD93 SWAP70 TDO2 KRT6B
FGFR1 ENO2 KANK2 SSPN RSAD2 WFS1 SF3B1 MRPL34 ASPH TXNIP TIMP3 GARS1 CCND1 MX1 KRAS ABCC2 PDE8B CPD RSRC2 FARP1 CBX6 ZNF185 SPTBN1 DDIT3 ITM2A
NACA COMP ATF4 DAB2 SOX4 HSPB8 POLR3K TOP2A LAGE3 ATP6V0E2 SDHC WWTR1 ENO1 PPIC CROCCP2 SYNM GADD45A CHMP4A S100A7 LTF PLAT MME TMX4 FAP ME1
DEGS1 ABHD2 PTN COTL1 GAS6 SCYL3 NDUFS6 INSM1 UTP6 SERPINA1 PHLDA1 DUSP4 KCNJ16 STS ATP1B1 PSPH ALOX5 HMOX1 SEPTIN10 ST6GALNAC5 FGL2 PRKCA PARP6 TIMM8B HES1
TFAP2B ATF3 FGG S100A8 ZNF638 S100P BCHE CAV2 TFPI2 REV1 PRPF39 SPAG16 NAXD TM4SF1 TCN1 PHF11 PIK3C2B CAPN6 RACK1 AKIRIN1 TOX GGH PKD1P1 HLF MFAP5
HOXB6 SNRNP25 CCNL1 ATP5MG RPA3 CCND2 SP100 HGS NELL2 LINC00342 VAT1 FOSB MAPT CASP2 CCDC93 NES EIF1AY USP46 MSRB2 GPR17 COMMD8 KCNMA1 CDC42 CDK5RAP3 MARS1
SOD2 POLG2 GPX3 MTUS1 PRP4K SRC ZMAT3 NAP1L2 IQGAP2 AOC1 MYO1D SLC16A6 NTRK2 STX1A LYST HOPX TNFAIP2 SERPINB1 NR2F1 ZFAND5 RFK USP18 SENP6 OAS1 ABAT
LEPROT NDRG3 DDX60 EIF5 INTS6 TMEM176B CAPN3 ISG15 AZIN1 OAS3 LST1 TIA1 TPD52 SLC4A4 DYRK2 VAMP3 PLSCR1 CD14 PPP1R15A IRF7 ARHGEF2 MEIS1 DNAJB2 PDE4DIP NDRG2
TGM2 BAZ2B UPF3A ALDH3A2 MACROH2A1 SLC3A2 SERPINF1 TST RBM5 GUSBP3 N4BP2L2 TBC1D8 KIAA0753 MAOB OGT PCP4 ICAM1 IFITM1 JAG1 CSGALNACT1 SAT1 ARHGAP6 SPRR1A CLU SFRP1
TDRD7 PUDP MX2 HNRNPA1 SPHK1 IGF2BP3 IFI44L GLRX5 SLC7A11 KYNU CD200 NKTR CLIC3 CDC16 PPBP AKR1C2 MXRA7 TIMP4 RGS16 TGFA CX3CR1 IFIT1 LEPROTL1 TMT1A MMP7
RPS21 NFIL3 ARGLU1 DDX3Y EDNRA CCN5 GTPBP8 TAF1D H1-0 CXCL8 PILRB

Set: MTOR CPC014 MCF7 24H:BRD-K68174511-001-01-7:10
